Organism: Homo sapiens
Source: Enrichr library LINCS L1000 Chem Pert
Set type: genes differentially expressed after treatment with a drug or compound
Resource: https://clue.io/

Up-regulated or higher (117):
- ADRB2 (adrenoceptor beta 2)
- CD59 (CD59 molecule (CD59 blood group))
- GUK1 (guanylate kinase 1)
- AGL (amylo-alpha-1,6-glucosidase and 4-alpha-glucanotransferase)
- GZMB (granzyme B)
- VAMP8 (vesicle associated membrane protein 8)
- CRIP1 (cysteine rich protein 1)
- NOS3 (nitric oxide synthase 3)
- CCL2 (C-C motif chemokine ligand 2)
- ACSM3 (acyl-CoA synthetase medium chain family member 3)
- TPSB2 (tryptase beta 2)
- CFD (complement factor D)
- FMO2 (flavin containing dimethylaniline monoxygenase 2)
- ASAH1 (N-acylsphingosine amidohydrolase 1)
- REEP5 (receptor accessory protein 5)
- ALCAM (activated leukocyte cell adhesion molecule)
- SYNGR3 (synaptogyrin 3)
- LTBP1 (latent transforming growth factor beta binding protein 1)
- CSTA (cystatin A)
- AMFR (autocrine motility factor receptor)
- S100A9 (S100 calcium binding protein A9)
- SELL (selectin L)
- CTSW (cathepsin W)
- GSN (gelsolin)
- IDS (iduronate 2-sulfatase)
- C3 (complement C3)
- TMBIM6 (transmembrane BAX inhibitor motif containing 6)
- GOLGA8A (golgin A8 family member A)
- SH3BGRL (SH3 domain binding glutamate rich protein like)
- ISG15 (ISG15 ubiquitin like modifier)
- CST7 (cystatin F)
- IL7R (interleukin 7 receptor)
- NPC2 (NPC intracellular cholesterol transporter 2)
- CYBA (cytochrome b-245 alpha chain)
- SLC39A6 (solute carrier family 39 member 6)
- H4C8 (H4 clustered histone 8)
- PLIN1 (perilipin 1)
- ATP2A3 (ATPase sarcoplasmic/endoplasmic reticulum Ca2+ transporting 3)
- TIMP3 (TIMP metallopeptidase inhibitor 3)
- ITM2A (integral membrane protein 2A)
- COL4A5 (collagen type IV alpha 5 chain)
- SORL1 (sortilin related receptor 1)
- CPA3 (carboxypeptidase A3)
- IFITM3 (interferon induced transmembrane protein 3)
- HIGD1A (HIG1 hypoxia inducible domain family member 1A)
- EGR1 (early growth response 1)
- CRIM1 (cysteine rich transmembrane BMP regulator 1)
- COL11A1 (collagen type XI alpha 1 chain)
- COL14A1 (collagen type XIV alpha 1 chain)
- MXRA7 (matrix remodeling associated 7)
- MAN2B1 (mannosidase alpha class 2B member 1)
- MYCN (MYCN proto-oncogene, bHLH transcription factor)
- SEMA3C (semaphorin 3C)
- MXRA5 (matrix remodeling associated 5)
- SELENOP (selenoprotein P)
- P4HA1 (prolyl 4-hydroxylase subunit alpha 1)
- AQP1 (aquaporin 1 (Colton blood group))
- TPSAB1 (tryptase alpha/beta 1)
- S100A2 (S100 calcium binding protein A2)
- GPX3 (glutathione peroxidase 3)
- MMP9 (matrix metallopeptidase 9)
- PLBD1 (phospholipase B domain containing 1)
- CD9 (CD9 molecule)
- CHI3L1 (chitinase 3 like 1)
- G0S2 (G0/G1 switch 2)
- GALNT3 (polypeptide N-acetylgalactosaminyltransferase 3)
- PCDH7 (protocadherin 7)
- EPHA3 (EPH receptor A3)
- ADIPOQ (adiponectin, C1Q and collagen domain containing)
- CTSV (cathepsin V)
- CCL8 (C-C motif chemokine ligand 8)
- SFRP4 (secreted frizzled related protein 4)
- SLC26A2 (solute carrier family 26 member 2)
- CST3 (cystatin C)
- FGFR3 (fibroblast growth factor receptor 3)
- ABCA8 (ATP binding cassette subfamily A member 8)
- MFAP5 (microfibril associated protein 5)
- FOLR1 (folate receptor alpha)
- CTSZ (cathepsin Z)
- SKP1 (S-phase kinase associated protein 1)
- FAM171A1 (family with sequence similarity 171 member A1)
- XIST (X inactive specific transcript)
- CLU (clusterin)
- TMSB15A (thymosin beta 15A)
- LYZ (lysozyme)
- EFEMP1 (EGF-like fibulin extracellular matrix protein 1)
- TYROBP (transmembrane immune signaling adaptor TYROBP)
- HLA-DMA (major histocompatibility complex, class II, DM alpha)
- ASCL1 (achaete-scute family bHLH transcription factor 1)
- SPARCL1 (SPARC like 1)
- PTGDS (prostaglandin D2 synthase)
- BLNK (B cell linker)
- ALDH7A1 (aldehyde dehydrogenase 7 family member A1)
- MAN1A1 (mannosidase alpha class 1A member 1)
- CXCL8 (C-X-C motif chemokine ligand 8)
- FLRT2 (fibronectin leucine rich transmembrane protein 2)
- PRKAR2B (protein kinase cAMP-dependent type II regulatory subunit beta)
- CRISP3 (cysteine rich secretory protein 3)
- FHL1 (four and a half LIM domains 1)
- ITGBL1 (integrin subunit beta like 1)
- ERBB4 (erb-b2 receptor tyrosine kinase 4)
- CLC (Charcot-Leyden crystal galectin)
- AQP3 (aquaporin 3 (Gill blood group))
- FBLN1 (fibulin 1)
- COL10A1 (collagen type X alpha 1 chain)
- C1S (complement C1s)
- IFITM2 (interferon induced transmembrane protein 2)
- CYFIP2 (cytoplasmic FMR1 interacting protein 2)
- LCN2 (lipocalin 2)
- ADH1B (alcohol dehydrogenase 1B (class I), beta polypeptide)
- SERPINF1 (serpin family F member 1)
- COBLL1 (cordon-bleu WH2 repeat protein like 1)
- AGT (angiotensinogen)
- ASPN (asporin)
- SCNN1A (sodium channel epithelial 1 subunit alpha)
- RRAGD (Ras related GTP binding D)
- PI3 (peptidase inhibitor 3)

Down-regulated or lower (71):
- COA3 (cytochrome c oxidase assembly factor 3)
- SHB (SH2 domain containing adaptor protein B)
- TIPARP (TCDD inducible poly(ADP-ribose) polymerase)
- PHLDA1 (pleckstrin homology like domain family A member 1)
- UBE2C (ubiquitin conjugating enzyme E2 C)
- NUP85 (nucleoporin 85)
- XBP1 (X-box binding protein 1)
- PLIN2 (perilipin 2)
- PSMD11 (proteasome 26S subunit, non-ATPase 11)
- TRAM2 (translocation associated membrane protein 2)
- CDC25B (cell division cycle 25B)
- FGG (fibrinogen gamma chain)
- INHBB (inhibin subunit beta B)
- CNOT7 (CCR4-NOT transcription complex subunit 7)
- HSPA8 (heat shock protein family A (Hsp70) member 8)
- ETV5 (ETS variant transcription factor 5)
- TFAP2C (transcription factor AP-2 gamma)
- DNAJA1 (DnaJ heat shock protein family (Hsp40) member A1)
- CSE1L (chromosome segregation 1 like)
- DNAJB1 (DnaJ heat shock protein family (Hsp40) member B1)
- GPX2 (glutathione peroxidase 2)
- MID1 (midline 1)
- C2CD5 (C2 calcium dependent domain containing 5)
- PLK1 (polo like kinase 1)
- HK1 (hexokinase 1)
- NRN1 (neuritin 1)
- RAE1 (ribonucleic acid export 1)
- CRK (CRK proto-oncogene, adaptor protein)
- FABP7 (fatty acid binding protein 7)
- CDC20 (cell division cycle 20)
- ADGRG2 (adhesion G protein-coupled receptor G2)
- SNRPB (small nuclear ribonucleoprotein polypeptides B and B1)
- TXNRD1 (thioredoxin reductase 1)
- TOP2A (DNA topoisomerase II alpha)
- TRAPPC3 (trafficking protein particle complex subunit 3)
- FYN (FYN proto-oncogene, Src family tyrosine kinase)
- ARHGEF2 (Rho/Rac guanine nucleotide exchange factor 2)
- USP22 (ubiquitin specific peptidase 22)
- CDC42EP3 (CDC42 effector protein 3)
- KLF4 (KLF transcription factor 4)
- AOPEP (aminopeptidase O (putative))
- USP13 (ubiquitin specific peptidase 13)
- PCNA (proliferating cell nuclear antigen)
- NEB (nebulin)
- FOSL1 (FOS like 1, AP-1 transcription factor subunit)
- BAG3 (BAG cochaperone 3)
- ERBB2 (erb-b2 receptor tyrosine kinase 2)
- SYNCRIP (synaptotagmin binding cytoplasmic RNA interacting protein)
- PUF60 (poly(U) binding splicing factor 60)
- TXLNA (taxilin alpha)
- BTBD3 (BTB domain containing 3)
- LDLR (low density lipoprotein receptor)
- VEGFA (vascular endothelial growth factor A)
- HSPA6 (heat shock protein family A (Hsp70) member 6)
- RBPMS (RNA binding protein, mRNA processing factor)
- VGLL4 (vestigial like family member 4)
- NR2F6 (nuclear receptor subfamily 2 group F member 6)
- GLOD4 (glyoxalase domain containing 4)
- IGFBP4 (insulin like growth factor binding protein 4)
- HMOX1 (heme oxygenase 1)
- PTX3 (pentraxin 3)
- CTBP2 (C-terminal binding protein 2)
- KIFBP (kinesin family binding protein)
- MAFF (MAF bZIP transcription factor F)
- TYMS (thymidylate synthetase)
- IER5 (immediate early response 5)
- FADS1 (fatty acid desaturase 1)
- LASP1 (LIM and SH3 protein 1)
- FBL (fibrillarin rRNA 2'-O-methyltransferase)
- DDIT4 (DNA damage inducible transcript 4)
- RPS4Y1 (ribosomal protein S4 Y-linked 1)

Gene list: LJP005 HS578T 24H-WZ-3105-1.11
